# CPC017 MCF7 24H-doxepin hydrochloride-10.0

Organism: Homo sapiens
Source: Enrichr library LINCS L1000 Chem Pert
Set type: genes differentially expressed after treatment with a drug or compound
Resource: https://clue.io/

Up-regulated or higher (34):
ADH5, APOE, ATP1B1, ATP2B1, ATP6V1E1, CAPRIN1, CEBPZ, COL4A3, DNASE1L1, DSG2, DTNB, EDA2R, FAM149B1, FBXL6, FBXO9, GAPDH, GM2A, HTR5A, HYAL4, IL6ST, MVB12B, MYO1F, NPEPL1, PKLR, PLXNA1,
PPP2R5D, REEP4, RPA1, RREB1, SOX11, URI1, WNT7A, WSB2, XRCC4

Down-regulated or lower (10):
- ADGRB1 (adhesion G protein-coupled receptor B1)
- BAHD1 (bromo adjacent homology domain containing 1)
- CD40 (CD40 molecule)
- CRYGC (crystallin gamma C)
- ERAP1 (endoplasmic reticulum aminopeptidase 1)
- NRP1 (neuropilin 1)
- NUBP2 (NUBP iron-sulfur cluster assembly factor 2, cytosolic)
- RAB31 (RAB31, member RAS oncogene family)
- RENBP (renin binding protein)
- ZNF287 (zinc finger protein 287)
